Set: LJP005 SKBR3 3H-mitoxantrone-0.37
Species: Homo sapiens
Database: Enrichr library LINCS L1000 Chem Pert
Set type: genes differentially expressed after treatment with a drug or compound
Resource: https://clue.io/

Up-regulated or higher (56):
ADH1B AKAP12 ATF3 BAMBI BIRC3 BTG2 CAPN1 CCL2 CCN1 CD27 CLU CST7 CXCL2 CXCL3 CXCL8 CYB5A CYTIP EAF2 EDN1 ENPP2 FBXL12 FOSB HLA-DQA1 HSPA1A HSPB8
ICAM1 ID4 IER3 IL32 IL6 JUN JUNB KLF2 LOC100505650 LTB MAFF NAT1 NEFL NFKBIA P3H2 PDZK1IP1 PHLDA1 PMAIP1 RGCC RHOB SDC4 SGK1 SLC2A6 TICAM1 TMEM100
TMEM176A TMEM176B TNFAIP3 TSC22D1 TSPAN8 ZFP36

Down-regulated or lower (31):
- A2M (alpha-2-macroglobulin)
- ABL1 (ABL proto-oncogene 1, non-receptor tyrosine kinase)
- APOD (apolipoprotein D)
- BZW2 (basic leucine zipper and W2 domains 2)
- CBR3 (carbonyl reductase 3)
- CCNF (cyclin F)
- DIO2 (iodothyronine deiodinase 2)
- EPAS1 (endothelial PAS domain protein 1)
- GABRP (gamma-aminobutyric acid type A receptor subunit pi)
- GATA3 (GATA binding protein 3)
- GNAS (GNAS complex locus)
- GPM6B (glycoprotein M6B)
- GSN (gelsolin)
- HSPA6 (heat shock protein family A (Hsp70) member 6)
- LYN (LYN proto-oncogene, Src family tyrosine kinase)
- MAPKAPK3 (MAPK activated protein kinase 3)
- NFIB (nuclear factor I B)
- NIBAN1 (niban apoptosis regulator 1)
- NXN (nucleoredoxin)
- OLFM4 (olfactomedin 4)
- PERP (p53 apoptosis effector related to PMP22)
- PLK1 (polo like kinase 1)
- S100P (S100 calcium binding protein P)
- SLC16A3 (solute carrier family 16 member 3)
- SNCA (synuclein alpha)
- SPOCK1 (SPARC (osteonectin), cwcv and kazal like domains proteoglycan 1)
- TFAP2A (transcription factor AP-2 alpha)
- TFAP2C (transcription factor AP-2 gamma)
- TGFBI (transforming growth factor beta induced)
- TKT (transketolase)
- ZMIZ1 (zinc finger MIZ-type containing 1)
